Genes Down-Regulated In Foxp2/Olfm3-expressing Neurons Of HD Patients Vs Control PMID32681824
Mus musculus, Enrichr library HDSigDB Mouse 2021

Study: PMID:32681824
Set type: gene signatures collected for Huntington's disease research
Resource: https://www.hdinhd.org/

Genes (1851):
Ppp2r2a Pak5 Gabbr1 Lrba Gtf2h5 Plec Rora Tmem161b Klf8 Mettl14 Tacr1 Cacna1i Son Metap1 Cacna2d3 G2e3 Zfhx4 Mphosph8 Mms22l Baiap2l2 Ppip5k1 Desi2 Evl Tmem64 Grm4
Pcdh7 Ptcd3 Cdh4 Psmb5 Dhx36 Pcp4 Mcm9 Phf20l1 Rapgef6 Akap13 Pacrgl Heatr1 Dnase1 Trank1 Nbas Psap Mt3 Tdrp Eif5 Erp44 Jam3 Creld1 Mmp16 Snca Ift57
Dnah6 Calb1 Fam13a Ncam1 Rpl31 Map2k5 Ndufa8 Trak2 Cables1 Trpc7 Tubgcp3 Dmtn Hacd2 Znrf1 Bend6 Adgrb1 Atp9a Polk Iqcg Socs5 Pan2 Stox2 Srrm3 Hnrnpu Itfg1
Vstm2b Sema5b Lypd8 Me3 Cadps Sema3a Syndig1 Cdh12 Camk2n1 Vstm2l Syt7 Il1rl2 Agap3 Tbc1d14 Gpatch2l Mia3 Usp4 Echdc1 Actn4 Zfpm2 Trmt9b Gramd1b Psd3 Ndufb4 Jazf1
Ablim2 Knop1 Adam12 Dusp15 Mmd2 Chchd3 Ccdc6 Cat Wscd2 Ralgds Lrrk2 Mtch2 Alk Bbs2 Tmem45a Aplp1 Sipa1l1 Taf11 Wdr12 Atm Efcab7 Arhgef9 Fnbp1l Kmt5b Sgk3
Itpka Ntrk3 Gpc5 Cacna1c Nmnat3 Coro2b Scfd1 Atr Brwd1 Rmp64 Rbl2 Sgsm2 Camk2d Ano3 Lmbr1 Gnao1 Lonrf1 Ints12 Paxbp1 Slx4ip Eml1 Gsg1l Ctif Jam2 Frk
Akap5 Cdkl5 Lin28b Mlf1 Ptpdc1 Mat2a Mark2 Gabrg1 Rgs4 Thada Dhx15 Dtnb Samd8 Sugp2 Dpy19l2 Agbl4 Nfatc2 Cacna1b Kcnn3 Ptprg Esyt2 Wfdc1 Bicc1 Dglucy Atxn2l
Srsf4 Mrps5 Hnrnpll Galntl6 Rgs9 Itgav Nrxn1 Ncan Bdp1 Pus7l B4galnt3 Ttc23l Mpc1 Eya3 Nptn Nrg1 Tnik Itgb3bp Cdh7 Pfkfb3 Opn4 Dach1 Mettl25 Ulk4 Bin3
Esrrg Kctd16 Scai Dpyd Oprm1 Mrpl3 Scp2 Fgd4 Kl Cnnm1 Gucy1b1 Usp2 Fam222a Cabp1 Cdon Ttc17 Scg5 Lrrc75a Golt1a Camkk2 Nbea Cfap36 Camk4 Pde4dip Fzd3
Nrcam Hpca Fbxl17 Foxp2 Copg2 Iqsec2 Sclt1 Arhgap10 Kcnip3 Wbp1l Hdac3 Vps50 Vps35 Pus7 Kcnj4 Zswim8 Fsip1 Pdxk Rasal2 Gpr158 Uqcrc2 Ranbp9 Efcab6 Tdrd3 Sorcs1
Vav3 B3galt5 Man2b2 Golga4 Cd8a Lsm11 Zbbx Atp6v1d Cacnb4 Ccdc18 Bcl11b Zdhhc2 Ppp3ca Trappc13 Ccdc92 Mprip Irak1bp1 Arl6 Rasgef1a Il34 Plcl2 C2cd2l Hibadh Wdr86 Dtwd1
Slc25a37 Gabrb3 Ndfip2 Mertk Adar Pnn Rad18 Casd1 Ulk3 Tshz1 Gls Hsph1 Inpp5a Kcnab2 Rsad2 Gphn Mmp17 Wnt5b Gmds Cacnb2 Csnk1g3 Rpgrip1l Hmgn1 Pum3 Bach2
Ptpn11 Trim52 Gstcd Iqcb1 Ptpn5 Celf3 Gfra1 Rtn1 Smap2 Btbd9 Tmem131 Syngap1 Skil Atl2 Lrtm2 Eml5 Igsf9b Runx1t1 Fbxl16 Ripor2 Apool Tbc1d30 Frs2 Utp23 Cisd1
Kcnab1 Gpr143 Fbxw8 Fam78b Pnisr Avil Mphosph9 Kctd17 Plk2 B3gat2 Uchl5 Gcc2 Ppp2r5a Hmox2 Nelfa Prkcz Slc8a1 Cox10 Dync1i1 Bbip1 Tmem38a Nek10 Camkmt Lrguk Cers5
Sh3bgrl2 Ddx10 Phc2 Mal2 Gpcpd1 mt-Co1 Epb41 Saxo2 Heatr3 Ppargc1b Mast3 Stum Kcnh1 Rps6ka2 Tmcc1 Cep83 Adcy5 Vrk1 Gpr88 Gpr149 Eif3e Actb Smarcd1 B3gnt2 Zbtb11
Xkr6 Mia2 Galnt7 Wbp2nl Ccdc148 Slc9a1 Rxfp1 Arpp19 Actn2 Hlcs Anapc1 Hspa9 Heatr4 Prkd1 Aak1 Rimbp2 Hace1 Stx6 Cacng5 Atxn1 Fndc3a Cep128 Rc3h1 Spred1 Tle4
Tmem116 Rab26 Cap1 Uqcc1 Fer Il17re Kifc2 Pogz Tspear Tyro3 Myo6 Crem Aatf Mbnl2 Btbd10 Klhl2 Agpat3 Ttc3 Dlc1 Suco Rgs8 Rab11fip4 Ctdspl Mecr Med31
Ubc Ngef Scarb1 Sirt3 Ndrg4 Rnf150 Soat1 Tac1 Foxg1 Ppil6 Smarcad1 Syt5 Pura Dlgap4 Eps8 mt-Co3 Wasf1 Pkia Zmym2 Doc2b Rapgef5 Slc9a7 Gstm2 Htt Piwil4
Vps41 Mis18bp1 Hsd11b2 Cdh9 Cdk6 Ypel1 Cdh11 Lzts1 Mosmo Synpo2 Ids Srm Rrp12 Glud1 St3gal2 Ccny Pkp4 Lonrf2 Smad1 Ccdc171 Sorbs1 Gli3 Pdcd11 Uso1 Galnt13
Tctn1 Frrs1l Cdk17 Mrps30 Lrrc9 Ppfia2 Zc3h12c Tcaf1 Ntng1 Acbd6 Negr1 Dnajc21 Sub1 Mdh1 Smg7 Rgl1 Cachd1 Wnk2 Mtx2 Exoc6 Atp1a1 Taf1 Enox1 Gabrd Otof
Cemip Rgs17 Sh3yl1 Gatad2b Csmd3 Fam171b Farp2 Elp4 Cep290 Ube3a Ankrd7 Arfip1 Asphd2 Plekha2 Nab1 Dpysl5 Cadm1 Vgf Rap1gap Cacna1e Gpalpp1 Kcna1 Mapk1 Dlgap2 Pdp1
Srgap1 Srpk1 mt-Nd3 Rcan2 Adgrb2 Ercc1 Lypla1 Ptprn2 Lrrc7 Glg1 Ywhab Asns Cdc50a Dab2ip Drp2 Slc2a13 Plcb1 Fbxo16 Ell2 Dmxl2 Trappc9 Inf2 Rnf112 Nme7 Nsg2
Mettl9 Slc12a8 Gad2 Lyrm4 Ddx5 Epha7 Pilrb2 Asxl2 Tgfa Exd2 Mtg2 Dennd4a Dhx9 Vps13a Tubgcp4 Chst10 Sesn1 Bri3 Plekha1 Pnpla8 Sorcs2 Kcnh3 Ghr Tmc2 Sec13
Bbx Wls Rsrp1 Reep5 Ankrd49 Fam120a Mccc2 Hecw1 Mzf1 Pgp Nktr Cd2ap Itpr1 Ccdc59 Zmynd11 Cdh18 Plxdc2 Cacnb3 Eno2 Olfm3 Ugcg Far2 Fam184a Scaf8 Rcan1
Npepl1 Kiz Mtus1 Npas2 Wipf3 Diaph2 Bdh1 Atrnl1 Mettl24 Rsph1 Meis2 Spock3 Rabepk Hras Smarca1 Snx9 Maob Vdac1 Rsf1 Loxhd1 Tesc Itgae Pstk Sgip1 Me1
Cyp7b1 Tcerg1 Tiam2 Fbxl4 Eci3 Naf1 Fbxo3 Ap1m1 Wnt10b Pkm Mcf2 Cnr1 Slc37a3 Lrp12 Lrp1b Pds5b Oga Wdr17 mt-Nd4 Cacna1h Dut Khdrbs2 Rdh10 Cox7a2l Camkv
Hmgcll1 Gabra2 Prpf40a Kalrn Epha6 R3hdm1 Pianp Gnal Rgs2 Mff Sfxn1 Stxbp5 Ralyl Tanc1 Kremen1 Tjp1 Galnt18 Fank1 Wdhd1 Plekha6 Gpm6a Ankrd45 Lamp5 Traf3ip2 Nfat5
Sorbs2 Sumf1 Dcbld2 Npy1r Ppme1 Stim2 Tor1aip2 Sptbn1 Eri1 Frmd4b Dnah9 Fam135b Greb1 Klhdc10 Myo3a Iqgap1 Ldha Mgmt Pxylp1 Bmper Zdhhc15 Polr3b Mbd4 Hydin Mtpn
Dzank1 Nt5dc1 Hnrnpl Prkar2b Ptk2 Cdc123 Tut7 Arhgap26 Rnf121 Hnrnpdl Calcrl Slc9a2 Myo1d Elmod1 Ptprk Cep57l1 Dysf Prr16 Dnai1 Nsf Ankrd13a Hectd2 Iqch Specc1 Arl15
Clta Ptchd1 Prb1b Extl2 Zranb3 Ercc6l2 Acvr1c Klhl4 Tasp1 Ptprr Ascc3 Dgkb Pex14 Fam171a1 Ndufa10 Trim9 Scn3a Sntg1 Ppargc1a Mvb12b Prag1 Gpatch8 Mob3b Ppp1cb Smpd3
Stard13 Naaladl2 Cep152 Fut9 Trhde Pde8b Ssbp4 Hic2 Mkx Pex7 Lonp2 Susd4 Ctnna3 Etv6 Abhd12b Socs2 Shroom2 Ppp1r9a Lrrn1 Mtf2 Rbfox1 Drd1 Strip2 Plcb2 Pde1b
Itga9 Cryab Lrriq1 Tusc3 Scn3b Ube2e2 Serpini1 Helb Shroom3 Amotl1 Tenm4 Rnf145 Malrd1 Nln Arhgef4 Bend7 Znrf3 Ccdc146 Dpp6 Stmn3 Poc5 Bccip Rock2 Tyw5 Itgb1bp1
Lyar Lnx1 Itga1 Slc39a10 Ank3 Lins1 Slc38a11 Tbc1d31 Arfgef1 Flnb Gabra3 Ldb3 mt-Nd2 Nbn Nedd4l Rapgef1 Caln1 Ppp1r16b Bmpr1a Slc36a4 Rimklb Dnajc16 Fbxo17 Prkacb Snx32
Rps6ka6 Tex26 Erich3 Cldn12 Uck2 Map9 Trpm2 Dnah8 Rerg Cfap46 Gnptab Rala Sptb Cep162 Klhl35 Ccdc57 Dclk1 Nphp4 Pdia5 Alkbh8 Ptpro Nrgn Exog Ncbp3 Rhobtb2
Pde10a Alg6 Acyp2 Myo5a Ywhaz Otud4 St8sia3 Galnt11 Dcc Tmem168 Tll1 Kif20b Gas2 Myt1l Fancm Kcnip2 Trmt1l Pdia6 Cenpp Rpf1 Lmln Armc8 Cacna1a Xpo5 Nsmce2
Fat3 Vstm2a Vcl Cpne5 Nipal2 Qser1 Ssbp3 Lifr Phlpp1 Rheb Homer1 Gfod1 Wdr26 Eipr1 Rbbp6 Katnbl1 Slc16a10 Mtmr1 Blmh Jph1 Rab11a Sec14l1 Slc26a8 Slc25a26 Mpped2
Eef1a1 Gria3 Ccdc150 Cntn5 Pibf1 Egr1 Mta3 Mxra7 Acap3 Dennd4c Rab11fip3 Lzts3 Ccdc78 Agbl3 Scn8a Hs3st5 Pard6b Gart Rab5a Nagpa Hsp90aa1 Cadm2 Nsun3 Pitpnm2 Lrrc4c
Phtf2 Ccm2 Faf1 Blcap Glce Fam162a Grip1 Rpap2 Mfhas1 Slc75a1 Tox Cers6 Acadm Rnf130 Smim8 Rel Mme Gnaq Gtf3c2 Asap2 Slc35d1 Rnmt Tdrd5 Arid4a Pacrg
Glb1l3 Tpt1 Magi2 Cnksr2 Armc2 Mcts1 Klhl29 Atf7ip2 Afg1l Large1 Srfbp1 Nmd3 Nme5 Sun1 Focad Unc80 Grem2 Plxna4 Nap1l1 Zc3h12b Aplf Sv2b Abl2 Aldh3a2 Smyd3
St8sia1 Ldah Gprin3 Mbnl1 L2hgdh Strn Phc1 Cx3cl1 Abi2 Spon2 Akna Khdc4 Nol10 Sik3 Dnajc10 Ptrh2 Grb14 Ankrd33b Aqr Smim12 Oxr1 Ccpg1 Dzip3 Nipal1 Nin
Sema3e Tubb4a Pcdh17 Top1 Anks1b Stard3 Spef1 Pde5a Mgat5b Odr4 Ripor1 Jarid2 Pmepa1 Cox4i1 Map3k13 Adora1 Ccdc88c Sgce Plagl1 Rbm20 Xrn1 Fhit Camk1d Ankar Lrfn5
Igsf5 Penk Ccdc3 mt-Nd1 Col16a1 Kat2b Ttc8 Ppp1r7 Emcn Pcnx2 Mnat1 Camk2b Cplane1 Slc25a29 Brinp1 Slk Mitf Cd47 Cfap47 Vwa8 Ncoa1 Ttll9 Cplx1 Scn2a Nphp1
Tarbp1 Arhgef2 Ccdc191 Copa Dock3 Taf4b Tbrg1 Pde2a Map3k2 Smc6 Rttn Mark1 Dpp10 Kif9 Bbof1 Calm1 Nus1 Vps4b Luzp2 Spag16 Ttyh1 Drd2 Slitrk2 Pde4a mt-Co2
Wdr33 Ckb Ttl Onecut2 Exoc4 Camsap2 Zc4h2 Ssx2ip Dennd6b Tax1bp1 Pabpc1l Camta1 Nell2 Evi5 Eml6 Dclk3 Fam227a Ecpas Alms1 Ttc21a Gramd1c Galnt1 Thoc1 Tenm2 Slit2
Bmp6 Stxbp5l Mras Alg13 Lgi1 Surf4 Ttc5 Slc30a9 Gabarapl1 Rfc3 Dnaaf4 Gprasp3 Vwde Rasgrp2 Nup93 Zc3h6 Cpt1c Epha4 Ryr2 Slc25a40 Slc25a23 Actn1 Vat1l Cep135 C1d
Smad3 Ap1s3 Lpgat1 Nnat Fkbp3 Per3 Poln Kcnh4 Tom1l1 Snx24 Cfap54 Ppp2r5b Zdbf2 Cdh8 Slco5a1 Xylt1 Upp2 Pdlim5 Kcna4 Washc3 Phyhip Caprin2 Sec14l5 Ago4 Pard3b
Enox2 Nbeal1 Zc3h13 Lrch1 Cmc2 N4bp1 Spef2 Adam23 Hs6st2 Pbp2 Abat Inpp4a Fam120b Mtmr12 Cep57 Tefm Adcy9 Cdc40 Akap11 Tbc1d32 Arl14ep Ppp4r4 Carmil1 Nos1 Pmm2
mt-Cytb Pcsk2 Ankmy2 Npl Sptlc3 Txnl4a Dnah2 Lars2 Rmdn2 Mxd1 Dtx3 Gucy1a2 Clasp1 Yjefn3 Add1 Fastkd2 C2cd5 Etfdh Efhc1 Zmat1 Maml3 Gbe1 Ncdn Plekha5 Chl1
Aldh5a1 Mef2d Grin2a Slain1 Arhgef3 Fstl4 Msra Map3k1 Slit1 Ildr2 Arhgap32 Idh2 Ppp2r2d Prmt9 Elmod2 Ndel1 Sema6d Fbxo34 Arap2 Osbp2 Necab1 Syne1 Crybg3 Trappc10 Gls2
Ercc8 Palm Snx29 Pik3r1 Selenoi Ylpm1 Pigc Rgs20 Slit3 St6galnac5 Tent2 Grb10 Nptx1 Rgl2 Haghl Zbtb10 R3hcc1l Apoe Dlg1 Bckdhb Fastkd1 Sh3rf2 Efnb2 Mctp1 Pdzd7
Luzp1 Gtf3c1 Zfyve28 Metrn Clybl Pard3 Tmem150c Fars2 Ahctf1 Zcchc7 Rbm39 Prkn Patj Slc7a6 Scfd2 Zswim6 Heatr5b Edrf1 Wwc1 Kif13a Rin1 Htr4 Jag1 Nav2 Cep126
Dapk1 Mphosph6 Ikbke Ndufaf5 Sirt5 Plxna2 Elovl7 Fras1 Srsf7 Pcdh10 Styk1 Rab40b Neto1 Btrc Drc2 Prkch Bcl2 Daw1 Itfg2 Git2 Grb2 Ephx4 Dennd1b Ifngr2 Tmsb10
Ccdc93 Tmem178b Khdrbs1 Ints10 Scn2b Prlr Cit Lsm14a Ap1g2 Ccdc122 Erc1 Hsp90b1 Mtr Cobl Faah Abhd18 Macrod2 Csgalnact2 Pepd Fam184b Hey1 Cdk5rap3 Galk2 Pbx3 Ptprt
Kctd1 E2f3 Cyp46a1 Grid2 Tenm1 Tmem131l Kdm5b Iqsec1 Ppp1r1b Ehmt1 Tmtc1 Epha10 Arhgap18 Bspry Lrrtm3 Fgf14 Epb41l2 Cnot7 Prmt7 Cradd Smad5 Rtn4 Tbc1d19 Fkbp5 Prickle1
Tcaim Sec22a Sorl1 Ifngr1 Chst15 Syt12 Atp2b2 Spag17 Crym Shisa7 Sybu Rundc3b Far1 Rnaseh2b Arhgap20 Tmem260 Med12l Susd1 Uchl1 Mapk4 Elovl4 Slitrk5 Ctxn1 P4htm Atp1b1
Ptbp3 Cox11 Nrsn1 Phka2 Gabpa Gdi1 Rap1gds1 Kcnip4 Angel2 Kcnq5 Rps6ka5 Atp2b4 Calm2 Dnajc24 Myof Cpvl Zbtb1 Polr1a Ccdc34 Tpcn2 Mmd Ryr3 Dync2li1 Cdo1 Triqk
Plppr4 Clec2l Tomm20 Rpe Atad1 Rarb Aco2 Slc35f1 Atpaf1 Icam5 Tulp4 Dio2 Rnf34 Ints7 Taf1d Cdk19 Secisbp2 Ptprf Pbx1 Togaram1 Pinx1 Fbxo33 Dcp1b Syt2 Tmsb4x
Ipcef1 Mettl3 Shoc2 Uvssa Snx25 Efr3b Rabgap1 Lrrc34 Hspa12a Sesn3 Hivep2 Ofd1 Ccdc91 Antxr1 Exoc6b Tbc1d5 Ndufs3 Hgsnat Ppp2r2b Tln2 Nav1 Cpeb4 Auts2 Prkag2 Blvra
Mgat4a Selenow Ttf1 Pdzd2 Rnpc3 Cfap74 Pign Sgcz Cfap69 Osbpl8 Dph6 Oxnad1 mt-Atp6 Ephb1 Kcnh8 Paqr3 Stac Dgki Robo1 Nmnat2 Diaph1 Anxa11 Klf5 Ambra1 Ulk1
Tmem44 Pitrm1 Setx S100z Cdyl2 Tmem120b Gigyf1 Immp1l Ubr5 Sdccag8 Phactr2 Zbed3 Jcad Rapgef2 Fam20c Papss1 Decr1 Cdr2 Trerf1 Tspyl1 Mfsd8 Rgs14 Pphln1 Sh3gl2 Tpd52
Dnmt3a Poli Gabrb1 Trim66 Slc41a2 Ptprq Wdpcp Prpf4b Ift54 Pdzd8 Tmem67 Ebf2 Ctps2 Glipr1l2 Wdr35 Cst3 Mthfd1 Stxbp6 Ankdd1b Etfrf1 Sfxn5 Sh3bgrl Gabrg3 Agrn Spata7
Baiap2 Agap2 Sgcd Rgs7bp Ssc5d Fahd2a Tango6 Alcam Fbxw7 Grid1 Gpr155 Klf9 Ric8b Sertad2 Elp2 Sgpp2 Atxn7l1 Ptk2b Kcng3 Fam149a Pkn2 Rims2 Pcp4l1 Tsen2 Rtf1
B9d1 Ptprn Il1rapl1 Lhpp Gpm6b Ivns1abp Vipr1 Maged1 Eif2ak4 Atp2b1 Ubb Invs Pcm1 Schip1 Gng7 Wdr7 B3glct Mbtps1 Gnl1 Tmem164 Cwc27 Fhod3 Rap2a Kcnk1 Dennd1a
Slc4a4 Kcnt1 Atp1b3 Dok6 Lepr Tmem232 Ubl3 Atp8a1 Strbp Lrtm1 Cabcoco1 Kcnk2 Rnf217 Chn1 Bcl11a Zranb2 Atp11a Ahi1 Rfx2 Celf5 Arl13b Crtc1 Slc8a3 Oscp1 Cltc
Rasgrp1 Peak1 Katnal1 Adarb1 Lmtk3 Gak Ptprb Sergef Ust Wdr11 Ndst3 Syndig1l Sgk1 Sv2c Caly Mtss1 Ttc14 Xrra1 Oprd1 Mdga2 Myo5c Zc3h15 Golga2 Wdr37 Nsmaf
Ppp1r12b Man2a1 Synpo Kcnt2 Ttll11 Mark4 Cd226 Qdpr Cul5 Snap25 Nlk Slc25a27 Tmeff2 Fra10ac1 Abcb9 Crtc3 Adcy3 Diras2 Rab40c Sugct Snx27 Kcnip1 Carnmt1 Ptprm Tsga10
Gpbp1l1 Klhl3 Dgkz Dock1 Sdc3 Ric3 Brinp3 Srsf11 Eif4a2 Asic2 Picalm Mpp7 Tspan5 Ncoa7 Adgrb3 Grm5 Filip1 Epc1 Mthfs Ppp2r2c Trps1 Tex10 Lrrc49 Itgb8 Hs2st1
Pja2 Gabra5 Cdh2 Dnah5 Fhl1 Fktn Celf1 Lhfpl3 Tex9 Eno1b Acer3 Fnip2 Atp6v1h Casz1 Celf2 Vti1a Tanc2 Lmtk2 Ush2a Lpcat4 Kcnd2 Zhx3 Scn4b Gnb5 Xpr1
Fsd1l Peli1 Mrps21 Mfap3 Crhbp Ahcyl2 Skap1 Phactr1 Pik3c3 Rab11fip2 Tnks2 Cacna2d2 S100pbp Mmp28 Alg14 Mllt3 Ythdf3 Ddx1 Cfap61 Snap47 Camkk1 Dnajb14 Socs6 Six3 Lmo7
Atg16l1 Rgs5 Fam120c Agpat5 Aasdhppt Nova1 Rrp1b Usp12 Tpr Calm3 Mapkap1 Nalcn Bzw2 C1qtnf4 Chchd10 Ppp2r5c Tank Mn1 E2f5 Camk2a Gabra4 Prss23 Bnip3l Shld2 Gmcl1
Tecta Ftcd Rbm26 Rlf Zscan5b Tspan3 Cacna2d1 Slc30a4 Pcmtd1 Map2k1 Ccdc30 Ppfia4 Ddx18 Dcdc2c Opcml Mical1 Mink1 Abcc5 Stmn2 Arpp21 Steap2 Ddx24 Tmem192 Grin1 Tnfsf13b
Rxrg Cftr Ramp1 Spata2l Zmynd8 Sdhc Ica1l Neo1 Actr3b Sir2l1 Tfcp2 Mgst1 Alg1 Osbpl10 Obscn Dgkh Zdhhc17 Grm7 Slc24a3 Dlgap3 Gucy1a1 Nkain2 Arhgef26 Vta1 Pcsk7
Txndc11 Pcnt Pde7b Lmo3 Drd3 Arhgef7 Fstl5 Lin7a Hrh2 Atl1 Stambpl1 Psme4 Dpys Thy1 Sfswap Dkk3 Lrrtm4 Commd1 Man1a2 Dnal1 Grik5 Ttll7 Kin Cpe Lrpap1
Phc3 Rbms1 Sfxn2 Jph4 Rapgef4 Ift56 Cep192 Rabgap1l Esf1 Usp25 Samd13 Adgrl3 N4bp2l1 Tiam1 Gpatch2 Col11a1 Cpne4 Jakmip1 Lmf1 Rufy3 Pnkd Hcn1 Larp1b Mef2a Spon1
Glt1d1
